BD-69-GX17_0.01uM
Homo sapiens, Harmonizome dataset NIBR DRUG-seq U2OS MoA Box Gene Expression Profiles

Dose=0.01uM, 5-Iodotubercidin, Adenosine kinase inhibitor targeting ADK, AK1, AK2, AK4, AK5, AK3, AK7, AK8, AK6 (Novartis, 97297)

Link: https://pubchem.ncbi.nlm.nih.gov/compound/97297
Set type: drug perturbation
Association: gene-drug perturbation associations by differential expression of gene following drug perturbation
Measurement: gene expression by RNA-seq

Increased expression (21):
RPL31 PPDPF TRMT112 CDC20 POLR2L DMAP1 RPL37A GNA12 PYGM CELF6 TYMS SNRPB KCNN4 NDUFS5 UBC UBE2C ATOX1 TALDO1 COPZ1 EIF5AL1 PGP

Decreased expression (39):
AAGAB, ATP6AP1, VTI1B, GTF2IRD1, NECAP2, RPS8, ARF5, NFKBIA, RPAP1, CYFIP1, COMMD7, HLA-B, RIOX1, CUTA, JPT1, ORMDL2, WDR26, ZWILCH, SUGCT, TAF9, TGFBRAP1, NFKB1, UBE2E3, HBP1, ZKSCAN5,
PKM, DHRS2, RPL11, ADCK5, L3MBTL2, RNF34, NME4, MCUR1, LRP12, CKS2, CHCHD5, RPL23A, DCP1A, SFTPA2
